Organism: Homo sapiens
Source: Enrichr library L1000 Kinase and GPCR Perturbations
Set type: genes differentially expressed after knockdown, knockout, mutation or overexpression of the named gene
Resource: https://clue.io/

Up-regulated or higher (300):
CNNM2, ATP6V0A2, RPS23, RNF216, SLC49A3, SNAP91, KCNJ14, SOBP, CELA2A, SOCS7, SMAD2, AP4M1, TRPM8, UGGT1, MBL1P, CYP2A7P1, RPS29, PPM1A, EIF1B, TDG, CR1, MAMLD1, FAM184A, NTRK3, SLC5A7,
DRICH1, UBOX5, C8A, CHD7, TMSB10, OAZ3, IPO4, LRRC41, ZNF384, RPS7, ACTL7B, POP1, RBM4B, RPLP1, DLC1, GEMIN7, RPL21, H1-6, SPAG7, AKAP11, MGC2752, RPS24, EFCAB6, SRPK2, RBM26,
ADCYAP1R1, CDKL2, PLCE1, WARS2, WDR41, RBFA, FOXF1, SMG8, STOM, PSMD5, TNP1, EEF1G, MED24, FAM106A, CFAP44, ABHD18, REV3L, BUD31, EEF1E1, RPLP2, PSPH, PHAF1, FDXR, ZBTB7A, SLC4A5,
STXBP6, CADPS2, CXXC1, P2RX5, S1PR1, ZSCAN5A, ATP9B, GAS2, H1-2, AMELY, USP53, RNASEH1, NUP155, CCZ1B, TMEM214, KAT5, CCT6B, GCN1, SCNN1G, ACVR1B, MADD, ZIC4, COQ6, ATP5F1A, VWA7,
RPS19, KBTBD4, CCDC181, KIF2A, CEP162, MSMB, IDE, MCF2, RPS12, CPPED1, PMS2P2, TIMM23, PLA2G6, TRAPPC8, PRLH, NUP54, TSR1, PURA, F2, ZC2HC1C, HLTF, MUC3B, L2HGDH, FBL, NAALADL1,
ARHGEF11, SCIN, FNDC8, MRPS11, ASIC3, NOP16, PHLPP1, CLEC3B, CPEB3, SEMA3D, LBX1, AKR1C4, KCMF1, TTLL5, PAPOLG, CPN2, DDX19A, PLCH1, ABCC2, CEP43, RPL28, PCNX2, MYH15, POLR2A, SFI1,
TPGS2, VAMP1, CHRNB2, RPL30, WDR25, TPT1, SLC10A2, CCL16, EIF4G1, UQCR11, ANG, RPL9, ZNF132, RPL23A, GP2, ABCC10, CC2D2B, PHC3, SLC1A4, FBXW4P1, GPR157, PLSCR4, ST8SIA3, ALOX15B, SIGLEC1,
APPBP2, TDRD1, ALDH7A1, TRIM9, PRKACG, WAPL, LOC100507619, SPAG5, ATP6V0E1, MAGI1, AAK1, GOLGA2, SCN11A, MTRF1L, NPY2R, WIZ, ZNF408, POM121L9P, RPL13A, ERCC8, BFSP1, LOC100130741, FBXL18, LPCAT3, SPI1,
NACA2, NCOA3, ARFGEF2, FBXO41, GOLGA4, SCN5A, TUBA3C, P2RX3, RPA3, PPM1G, LOC647070, UNC5C, PITX3, RAD52, ART4, LRRC49, AK2, CCL18, PIPOX, CENPO, SLC18A2, ZNF35, REPS1, PSMD11, RPL35A,
DNPEP, CBLN1, OR1A1, BMP6, MCOLN1, FNDC11, HPS1, ZNF688, SIRPG, DSN1, IFNA6, MIEF1, ATF7IP, NOP2, SLC22A3, GDPD5, HOXA6, ASMT, ZSCAN12, GADD45G, PKD1, CASKIN2, RPL37A, KCNK12, DENND4A,
ZNF140, FASTKD2, GADD45A, SIVA1, GDF15, DAPP1, RPL14, GABRG2, ZNF334, NAGPA, ARHGEF12, KIR2DL5A, GDAP1, CFAP70, PIGO, DENND5A, TRIM31, ALMS1, RPL24, PCDHA2, ZKSCAN5, MRPS18C, CDH8, RPS15A, TEC,
C22orf46P, FAS, RPL27, SHISAL1, TMA7, ATP2C2, SMIM14, SRP19, RPL41, GADD45GIP1, GMPPA, ZNF544, BMPR1A, RPGR, FAABTP, KBTBD2, TAF5, POM121, F13B, HDGFL3, CACTIN, SPATA6, DCUN1D4, ATF7, FAM120C

Down-regulated or lower (300):
ABCB8, ABI2, ACO2, ACP1, ACTA1, ADAMTS5, ALS2CL, APTX, AQP6, AQP8, ARHGAP24, ARL4D, ATP2B4, ATP6V1G2, BACE1, BBS7, BCL2L13, BDNF, BICDL1, BIN2, BORCS6, BSN, BTK, C14orf132, CAPN1,
CASR, CBX1, CBX5, CD40LG, CD44, CDADC1, CDK3, CDKN2A, CEACAM5, CEMP1, CENPB, CHPF2, CHRNA6, CIDEC, CKAP5, CLEC4E, CLTB, COL13A1, CORO7, CORT, CPA4, CPNE6, CRLF2, CTDSP1, CYB5A,
CYB5R3, CYP20A1, DENND4B, DEXI, DGKQ, DNMT3L, DOCK9, DPH2, DPY19L4, EDC3, EDDM3B, EPHA1, EPHA5, EPS15L1, EPYC, ERAP1, EVX1, EXPH5, FABP2, FAF2, FAM182B, FAM3A, FAM66D, FAT2, FBLN2,
FLJ11710, FLJ20712, FN1, FOXL2, GAL3ST4, GDPD2, GFOD1, GLO1, GMEB2, GNPAT, GOLPH3, GPR27, GRM1, GSE1, GSTM2, GSTP1, GUCA1B, H2BC15, HAB1, HDAC5, HERC3, HIGD2A, HIRIP3, HMGA1, HNF4A,
HNF4G, HSF1, HSPA12A, HTR1D, HTR6, HUS1, IDS, IHH, IL22, IL3, IPO8, IQSEC3, IRF3, ISOC2, ITGB1BP1, ITGB4, JAK2, JUP, KANK3, KCNA10, KCNAB2, KCNMB3, KIAA0930, KIF25, KLK11,
KRT5, KRT6A, KRTAP5-9, LARGE1, LIMS2, LINC00652, LOC100507284, LOC157627, LOC440792, LOC79999, LPAR3, LSAMP, LSS, LYPLA2P1, MAGEB1, MCM10, MELTF, MGAT4C, MINDY2, MIP, MITF, MMP13, MMP19, MPL, MRC2,
MRPL48, MTHFR, MTMR11, MTX2, MVK, MVP, MYO9A, N4BP3, NAA11, NAGLU, NCKIPSD, NEURL1, NF2, NFS1, NHLH1, NKX6-1, NOL9, NR2F6, NRG2, NSUN5P2, NVL, OR10C1, OR5I1, ORC5, OTUB1,
OTUD4, OXR1, OXT, P2RX4, PARVA, PDE2A, PDHA1, PDZD7, PHLDA1, PHLDA2, PIAS1, PIM1, PIN1P1, PKD1L1-AS1, PKDREJ, PNOC, POLDIP3, POLR2G, POU3F2, PPP1R12B, PPP2CB, PRAMEF11, PRB3, PRELID3B, PRKAB2,
PSG11, PSG9, PSMB2, PSMD2, PTMS, PTPRS, PUM3, PXDN, PXN, PYGB, RAB27B, RAN, RASA1, RAX, RCBTB1, RENBP, RFPL2, RFPL3, RGCC, RHBDL1, RHOD, RORB, RPE, RPS3, RPS6KB2,
SCAI, SCFD1, SCN7A, SELENOT, SEMA7A, SERPINB5, SH3PXD2A, SLC12A4, SLC13A4, SLC16A7, SLC17A7, SLC35F6, SLC39A9, SLC6A5, SLC7A8, SLITRK2, SMG7, SNAP23, SNUPN, SRCAP, ST14, ST3GAL2, STAG3L4, STAU2, STRA6,
STUM, STYXL1, SULT1B1, TAC3, TAFAZZIN, TAGLN, TAPBP, TEX261, TGM3, THUMPD2, TIMCC, TIPRL, TM7SF2, TMEM222, TMEM40, TMEM41B, TMEM59L, TNXB, TONSL, TOP6BL, TPD52, TRAF3IP3, TRIM23, TUBA1A, TUBB3,
UBASH3A, UBE2W, UBE4B, UBXN4, USP11, VPS28, VPS52, VPS9D1, VRK2, VSX1, XRCC2, XRCC4, YWHAZ, YY2, ZBTB5, ZBTB7C, ZFAND5, ZFP2, ZKSCAN3, ZMYM6, ZNF223, ZNF248, ZNF391, ZNF492, ZNF7

Gene set: NR1H4 knockdown 96h HEPG2
